# TMEM175

Organism: Homo sapiens
Source: Harmonizome dataset LINCS L1000 CMAP CRISPR Knockout Consensus Signatures
Set type: gene perturbation
Association: gene-gene associations by differential expression of gene A following perturbation of gene B
Measurement: gene expression by L1000 assay

transmembrane protein 175.  (NCBI Entrez Gene Database, 84286)

Increased expression (248):
DNAJA3, CASP10, TMSB15A, DCN, NMU, TFPI, DPYD, MOXD1, CD40, PLN, LCN2, CTNND1, NDN, PRKACB, ADGRG6, TSPAN8, MYH10, CD300A, CYBRD1, AURKB, IFRD2, ALDH1A1, ASPN, ALOX5, LUM,
GLOD4, EIF5A, HOPX, RNASE1, GIMAP6, ID1, DPYSL3, GULP1, MS4A4A, IMPA2, RARRES2, FGL2, CPVL, PDGFRA, DCXR, ALDH1A2, CFI, CILP, BAD, TIMP3, CAV1, GNG10, CLEC7A, COQ2, ICAM2,
GIMAP4, COL10A1, AKR7A2, PLBD1, ANXA3, TSPAN13, GAPDH, FADS1, GNAS, GCHFR, CLEC2B, FCGR2A, LMO3, LST1, C7, GUCY1A1, MSR1, GAS1, GARS1, FZD6, CRIP2, RNF144A, SREBF1, SCNN1A, RER1,
NUSAP1, ARID4A, CTSK, IFI44, LYZ, LGALS13, RNF130, DLGAP5, MTUS1, IQGAP2, FCGR2B, BST2, MEIS2, TSPYL5, RPA3, NXN, CDC20, IL13RA2, FRZB, SUB1, DCHS1, ZFPM2, PSRC1, TMEM14B, OIP5,
CCNA2, LPAR6, MYO5C, TRMT5, FKBP1B, CLGN, PDLIM3, CFH, DEPDC1, PTGIS, HHEX, CPE, PXDN, GNG11, S100A8, ANXA10, SAMSN1, C1R, COPS4, GPX3, HBB, FSTL1, SLC35E2B, MRPL20, CSRP3,
LAMA4, ARMCX1, GSTM3, PPP3CB, PER3, CD302, SIVA1, MFAP5, RTN3, H1-0, ELOVL6, BIRC5, TNFSF4, PBX1, PRDX2, DNMT3A, GJA1, PPA2, LMO2, HMMR, COLEC12, MANSC1, TCEAL9, BCHE, MECOM,
IRAK3, KRCC1, LEPR, GUCY1B1, LY96, NELL1, COL6A2, NIBAN1, MS4A6A, STEAP1, HADHA, SLC25A11, ABCA8, NPY1R, TBC1D9, DCAF10, ATF1, TRMT112, RPS5, GBP1, ATRAID, DMBT1, NQO2, ACTL6A, GINS1,
ENPP4, SPARCL1, CLEC4A, JCHAIN, COL3A1, TMEM165, CXCL9, NDUFB6, C5AR1, TLR1, PGD, FAM111A, MRPS12, AKR7A3, CP, ABHD10, KIF20A, MFAP2, INSIG1, NRGN, KYAT3, CDCA4, PRKD3, KLHL23, SPAG16,
RSBN1, GREM1, SLPI, ADGRF5, FABP4, TWIST1, VSIG4, MFAP4, CCNB1, DEPP1, SLIT2, C1orf54, NIF3L1, KIF18B, DOCK4, USP1, THYN1, ARRB2, CYBB, LRRC15, HMGN2, CTDSPL, PLXNC1, PLA2G4A, ACKR3,
CHRDL1, TMEM106B, FBXO5, PLPBP, MRPS16, WIPF1, FST, DHRS3, LBR, ASPM, KANK2, PKN2, BMI1, TMEM126B, CDKN2C, RHOD, IFITM3, DPT, UBE2E1, RNASE6, ITPR3, CAPZA2, DCK

Decreased expression (250):
KRT14, HSPA1A, NDRG1, RBM34, KRT17, BTG1, DSP, SLC2A1, APOD, HOXC10, SLC38A1, KBTBD11, CDKN1A, GADD45A, OFD1, POLG2, ZYX, RELB, S100A10, RCAN1, MAP7, CA12, HMOX1, DNAJC2, KRT5,
SERPINB2, SWAP70, BIK, IER5, ZMAT3, KRT6A, ADCY1, ADM, OPN3, HSPB8, KRT15, TFF3, BEX1, NEFM, ZIC1, PTK2, LRP4, PTN, TRIM29, KRT81, SLC7A5, SLC2A3, SCGB2A2, IKBKE, TENT5A,
SPRR3, TCTA, MID1, KRT6B, KLF4, SPATA20, PTHLH, MVP, CRYBG1, OXTR, TGFBI, CYFIP2, MICAL1, TNFRSF10B, AMDHD2, CNOT4, CLU, TUBB2B, KANK1, LGALS3, TSPO, GRB7, ARHGEF2, KLF6, PFDN2,
SLC2A6, SYT1, AZU1, TIMM22, NPEPL1, S100A11, OGA, SLC30A1, IGF2R, MXI1, H2BC5, BBOX1, NTRK2, TM9SF3, MKRN1, TUBB2A, ANGPTL4, TNFAIP3, STC2, CYP1A1, SOX4, CD81, TRAF3IP2, HMGCS2, PERP,
STC1, PABPC4, DNAJB2, RHCG, DSG3, ABCG2, ACKR1, CRYAB, NOLC1, PPP1R16B, SIRT3, WEE1, FHL2, MET, HSPH1, NCAN, GSN, GRIA2, CAPN6, SLC12A2, EIF6, MICAL3, TAOK3, MAP4K4, IL17RB,
BASP1, RABEP2, RRAGC, BPGM, PODXL, CST7, NPIPB3, COL9A3, TRPM3, PHLDA2, ASXL2, SEL1L3, BAG3, EHD3, CAST, KRT16, SPOCK1, RAB11FIP1, ELF5, LPXN, SERPINA1, RUNX3, VAMP1, FLT3, SATB2,
CCT3, PIP4K2C, SLC39A6, COG7, AGT, ARHGAP17, STK26, WSB2, DOCK10, PRAME, B3GAT1, LAMC2, MPPED2, SPATS2L, SPRR2B, PRKCA, DYNC1LI2, CHD7, NVL, RNF128, GPM6A, BMAL1, ABHD4, JMJD1C, SCRIB,
IPO13, FOSB, SNAP25, RALB, PHIP, MYOF, PGAP3, MAP1A, EFHD1, FTSJ3, GGT1, TKTL1, MATN2, P4HA2, PAQR6, GNL2, USP7, LAMA3, PAX5, RSRC2, CTBP2, PLCE1, HIP1, PKP1, PADI2,
SYBU, GRINA, PEBP1, SALL1, PIK3CA, MTSS1, BOP1, MED1, PRSS23, UNC45A, CDK18, ABCB1, DUSP2, MSMB, BATF, PMAIP1, RAB29, GPR137B, CD1B, IRF8, MT1X, SIRPA, NOTCH2NLA, FOXD1, FEM1C,
TTC39A, MEX3C, PNN, FXR1, SLC5A6, ZNF195, DDX5, GAB2, NCALD, MYO10, KIF5B, PKD1P1, SLC16A4, XBP1, PPP1R15A, SGPL1, MSN, ERCC5, SORBS2, KCNF1, LILRA4, CYP27B1, COL7A1, CLASRP, PLCB4

Link: https://ncbi.nlm.nih.gov/gene/84286
